# Zileuton_NCI-H1573

Organism: Homo sapiens
Source: Harmonizome dataset Tahoe Therapeutics Tahoe 100M Perturbation Atlas
Set type: drug perturbation
Association: gene-drug perturbation associations by differential expression of gene following drug perturbation
Measurement: gene expression by RNA-seq

Zileuton perturbation in NCI-H1573 cell line (Tahoe Therapeutics)

Increased expression (100):
GAPDH, PDE4D, THSD4, GPRC5A, EGFR, PTPRM, SEMA3C, MCL1, LAMA4, DOCK5, INTS6, CD55, EFNA5, PDLIM5, PHLDB2, CAV1, ERRFI1, FTH1, VCL, PITPNC1, TANC2, ARIH1, CEACAM6, ANXA2, CXCL8,
DSPP, LMO7, SHANK2, ZSWIM6, SRGAP1, MYO1E, EGR1, MAML3, ITGB1, VMP1, TMSB10, ATP2B1, LDHA, MT2A, ACTG1, AREG, OSMR, LPP, POTEF, RALGAPA2, SCEL, MACF1, HSP90AA1, FNDC3A, LGALS12,
AKAP12, S100A10, BCAR3, PM20D1, LRBA, ASPH, FOXP1, AKAP13, ANXA1, FZR1, DNER, GRAMD1B, SAMD4A, SLC38A2, DIP2B, TRIP12, ABL2, ELL2, CAV2, NTN4, NCOA3, NSUN6, TRAPPC9, FRY, CUX1,
CEACAM5, DOCK1, CST3, ENO1, EPAS1, RAB10, LRP1B, SIPA1L1, CALM1, MAP4K4, OXSR1, BMP6, HOMER1, ATP11A, RIMS2, RCOR1, B3GNT5, PKM, NEDD4L, CCSER1, RABGAP1L, ASAP1, IMMP2L, JMJD1C, RERE

Decreased expression (100):
TXNRD1 NDRG1 ERO1A PTGS2 SEMA4B NAMPT CAMTA1 NGLY1 RBPJ TMEM165 PGK1 TBC1D22A ANKRD10 SQSTM1 SMAD3 PRRC2C ANKRD12 WDR45B RBM39 ARFGEF2 GLS2 OGA PPFIA1 KMT2E KANSL1
ZNF292 LANCL2 KCNMA1 FHIP1A HSPA5 LAMB3 PPP3R1 UVRAG SLMAP HNRNPU KCMF1 NDE1 KDM2A SLC6A6 BRWD1 DDX17 USP9X CPEB2 RAP1B AGO2 VOPP1 FAM13A RNF19A RICTOR ATP1B1
HOOK2 H1-0 KDM3A AKR1C1 ADAM17 UBE2O ZFC3H1 MARF1 CANX SLC7A11 HSP90B1 ABLIM1 MAP3K2 STAT1 TAF1D PPP1R15B REL PNISR NUP58 RAB27B ADGRF1 RAB1A MATR3 NFE2L2 ZC3H15
ATG14 YEATS2 GPAT3 RABGEF1 BTG1 TENT5A ZC3H11A OGT SEPTIN2 IFNGR2 NDUFV2 CAB39 PPP6R3 TNRC6A ABTB2 ZFAND6 FNIP1 ZFR ESCO1 RPS6KA3 GIGYF2 TMEM39A RNMT ARRDC3 GORASP2
